Organism: Rattus norvegicus
Source: Enrichr library TG GATES 2020
Set type: genes differentially expressed in rat or human cells and tissues after a compound
Resource: https://toxico.nibiohn.go.jp/english/

Genes (496):
Morc4, Cep57, Nrg1, Nap1l1, Kif18b, Ephx1, Abhd8, Hltf, Atp5if1, Slc43a1, Ier3, Csrp2, Acyp2, Hsdl2, Pabpc4, Emc1, Birc5, H2ax, Cmya5, Dut, Ppih, Prps1, LOC100909491, Dtymk, Mrps27,
Plek2, Nasp, Rrs1, Rnf125, Pdgfrb, Tat, Foxm1, Dnajc9, Akr1c3l1, Inmt, Rad51b, Olr59, Abca8a, Aurka, Vbp1, Rfwd3, Rbl1, Cul2, Gnmt, Tex10, Rad54l, Tmem41a, Me1, Lsm2, Mki67,
Pex11a, Gstt3, Polr3g, Timm21, Cep250, Ctps1, Ttk, Mipol1, Extl1, Stac3, Txnrd1, Slbp, Traip, H1f10, Slc46a1, Nxt1, Scd, Pcna, Nup58, Ecd, Xrcc2, Fbxo30, INF2Q, Aspm, Dctpp1,
Rarb, Lrp3, Lig1, Isg15, Slc6a6, Melk, Fabp2, Csrp1, Sync, Cct7, Ca3, Kifc2, Arhgap11a, Rpa2, Haus7, Pter, Pnpla3, Sds, Ncapd2, Saxo6, Slco1a6, Kifc1, SMS-PS, MCHM2, Slc25a25,
Sebox, Pde4b, Slfn3, Chaf1a, Cyp2d4, Nup155, Usp18, Gadd45g, Ipo11, Nt5dc2, Exosc2, Neto2, Dtl, Pcgf6, Apex1, Ivd, Crybg2, Gldc, Cct5, Ska3, Mix23, Crem, Fasn, Chordc1, Knstrn,
Pprc1, Tamm41, Ccdc34, RT1-S3, Ndufaf1, Rcc2, Kntc1, Hmgcr, Racgap1, Aldh1b1, Vnn1, Tubb5, Ccnb2, Akr7a3, LOC684841, Kif20a, Kif23, Zwilch, Nup85, Hsp90ab1, Haus4, Gpt, Aurkb, Pik3c2g, Prodh1,
Mgst2, Crat, Hpf1, Blm, Yars2, Trim37, Tle3, Pds5b, Gls2, Nutf2, Dsn1, Ugdh, Mcm8, Mrto4, Cdc45, Mis18a, Ccna2, Tubb4b, Sapcd2, Kif18a, Mtmr7, Ncaph, Dlgap5, Ptprf, Slc35e3,
Fen1, Dimt1, Pmf1, Acly, Chek1, Spc25, Smarcc1, Pip4p2, Snrpf, Tubg1, Ech1, Ube2t, Mad2l1, Rrm1, Uhrf1, Dmgdh, Psmg2, Cacybp, Col8a1, H2bc21, Cenpn, Slc26a1, Phgdh, Gstm4, Krt10,
Tirap, Acacb, Prc1, Hs2st1, Cdt1, Abcb1a, Skil, Kif11, Ddias, Fbxl5, Btg2, Trib3, Cimap1b, Taf4b, Hirip3, Nrbp2, Dapk1, Tsku, Ugt2b1, Kif20b, Tubb6, H2az1, Chchd6, Dscc1, Oaf,
Gfra1, Cxcl10, Snrpa1, Dnph1, Mcm4, Usp1, Ugp2, Mdc1, Hnrnpa1, Cenpk, Nqo1, Eci1, Cd82, Slc28a2, Abcc3, Phf6, Sass6, Gclc, Lgals1, Cdk2, Snx10, Klf13, Lnpk, Rangrf, Tle1,
Nop56, Acy3, Bub1, Tmem33, Gins4, Ddx39a, Impdh2, Umps, Ncapd3, C18h18orf54, Ttc28, Zfp593, Cdk12, Ifrd2, Atr, Ccne1, Ube2c, H1f0, Mrpl50, Rfc3, Clec2d2l2, Psat1, Exo1, Akr1b15, Nrep,
GM4961, Ccnb1, Gstm3, Thop1, Mgll, Fancd2, Ca1, Pttg1, Plk4, Ablim3, Cenpw, Cks2, Sall1, Cdca8, Timm8a1, Npas2, Mphosph10, Ndc1, Nipal2, Nnmt, Trib1, Psmb9, Sesn2, Mpzl2, LOC100912602,
Cstf2, Mtf2, Cdca2, Esco2, Bmpr2, Slc2a5, Rprm, Mybl1, Cdca5l1, Hes6, Mx2, Slc3a2, Cdc20, Riox1, Plk1, ZNF638, Helz2, Zfp367, Slc34a2, Sparcl1, Pkib, Aimp2, Dixdc1, Gins1, Irf9,
Wsb1, Anxa7, Cct2, Thrsp, Pafah1b3, Hmmr, Caprin1, Lin9, Mgme1, Vsig10, Fgf21, Cited2, Nup43, Ifitm3, Hsd17b6, Tsc22d1, Ect2, Fam72a, Adh4, Fzd1, Irs3, Kif22, Nat8, Cdca3, Spdl1,
Cdca7, Pold1, Icam1, Cdkn2c, Mcm5, Bmf, Tacc3, Tyms, Sdsl, Smc2, Atosa, Bud23, Stbd1, Setd4, Comtd1, Ahsa1, Iqgap3, Asns, Cct8, Vrk1, Apol7a, Mafb, Cenpq, Mcm7, Pold2,
Ncaph2, Nup133, Gpatch4, Dusp1, Rbbp8, Pmm1, Ipo4, Nuf2, Aox1, Cct6a, Timeless, Htatip2, Cdk1, Arrdc3, Mnd1, Xpo1, Hsd17b2, E2f8, Srxn1, Nbn, Ppan, Pklr, Gsr, Gmnn, Tk1,
Mcm3, Acot4, Ahctf1, Donson, Mcm6, Cdk5rap2, Zfp639, Asf1b, Pus3, Brca1, Topbp1, Nectin2, C1h9orf40, Slc17a3, Slc38a3, Pbk, Gar1, Naa10, Xtbd1, Gclm, Nusap1, Nfil3, Mms22l, Adh1c, Pa2g4,
Mcrip2, AMD2, Acot3, Nsd3, Pusl1, Lgals9, Rad18, R3hdm2, LOC134484068, Adh7, Tmpo, Cchcr1, Pak1ip1, Atad2, Sgk1, Anxa1, Slco2a1, E2f1, Cryl1, Nup93, Tnfrsf9, Acot2, Hat1, Ska1, Zwint,
Spc24, Nudcd2, Aen, Acaca, Ezh2, Rfc5, Rfc4, Pclaf, E2f5, LOC501038, Por, Mtap, Gsta3, Glyatl2, Ccnf, LOC102547700, Pdcl3, Shcbp1, Wasf1, Aldh1a1, Tcf19, Ccne2, Cyfip2, Nol8, Gnl3,
Cyp2t1, Lepr, Gbp2, Nceh1, Gde1, Cmss1, Dynlt3, Aig1, Top2a, Inhba, Abcc4, Fancb, Psip1, Ipo5, Tom1l2, GM20498, Stil, C2h4orf46, Ethe1, Cxadr, Ppara

Gene set: 24hr ethambutol
